Set: CPC007 MCF7 6H-ncgc00188530-01-10.0
Species: Homo sapiens
Database: Enrichr library LINCS L1000 Chem Pert
Set type: genes differentially expressed after treatment with a drug or compound
Resource: https://clue.io/

Up-regulated or higher (42):
- RNF34 (ring finger protein 34)
- CAT (catalase)
- ADRB3 (adrenoceptor beta 3)
- ALDOB (aldolase, fructose-bisphosphate B)
- LYRM1 (LYR motif containing 1)
- DCAF8 (DDB1 and CUL4 associated factor 8)
- USP14 (ubiquitin specific peptidase 14)
- TEAD3 (TEA domain transcription factor 3)
- ERG (ETS transcription factor ERG)
- CXCL10 (C-X-C motif chemokine ligand 10)
- GPR12 (G protein-coupled receptor 12)
- NOTCH1 (notch receptor 1)
- TRIM13 (tripartite motif containing 13)
- AP2S1 (adaptor related protein complex 2 subunit sigma 1)
- SCYL3 (SCY1 like pseudokinase 3)
- EPOR (erythropoietin receptor)
- AFF1 (ALF transcription elongation factor 1)
- HSP90B1 (heat shock protein 90 beta family member 1)
- LOXL1 (lysyl oxidase like 1)
- POLE2 (DNA polymerase epsilon 2, accessory subunit)
- PTK2B (protein tyrosine kinase 2 beta)
- ERLIN1 (ER lipid raft associated 1)
- NAXD (NAD(P)HX dehydratase)
- SSBP2 (single stranded DNA binding protein 2)
- CDHR1 (cadherin related family member 1)
- EDEM3 (ER degradation enhancing alpha-mannosidase like protein 3)
- DDX28 (DEAD-box helicase 28)
- ADH5 (alcohol dehydrogenase 5 (class III), chi polypeptide)
- IGHM (immunoglobulin heavy constant mu)
- BCAT2 (branched chain amino acid transaminase 2)
- HSPH1 (heat shock protein family H (Hsp110) member 1)
- EPN2 (epsin 2)
- C5 (complement C5)
- NR0B1 (nuclear receptor subfamily 0 group B member 1)
- DSG2 (desmoglein 2)
- SYNGR3 (synaptogyrin 3)
- PKP3 (plakophilin 3)
- MELK (maternal embryonic leucine zipper kinase)
- DICER1 (dicer 1, ribonuclease III)
- COLGALT2 (collagen beta(1-O)galactosyltransferase 2)
- CBFA2T2 (CBFA2/RUNX1 partner transcriptional co-repressor 2)
- NR0B2 (nuclear receptor subfamily 0 group B member 2)

Down-regulated or lower (22):
CALY, GABBR2, DOCK9, IFNA2, CTBP2, PRSS23, IL6ST, ANGPT2, MLN, CCNC, AKAP13, TPD52L2, ATXN2, FAM182B, C2, HSPA1A, LAMP5, IMPG1, CHML, BCL7A, ITGBL1, OLFML2B
